Set: Valeric Acid-23000 uM in DMSO-Rat-Primary rat hepatocytes-1d
Species: Rattus norvegicus
Database: Enrichr library DrugMatrix
Set type: genes differentially expressed in rat or human cells and tissues after a compound
Resource: https://ntp.niehs.nih.gov/drugmatrix/

Up-regulated or higher (281):
2810025M15Rikl, A2m, Abcf1, Abhd2, Acaa2, Acox1, Acsl1, Acsl3, Acsl4, Acss2, Acta2, Actr6, Acy1, Adam15, Adh1c, Auh, Ahcy, Akap8l, Anapc11, Ap1ar, Apoa2, Araf, Arf4, Arl8b, Armc10,
Atf3, Atg101, Atg12, Atp5f1c, Atp5mc1, Atp6ap2, Atp6v0b, Atp6v1a, Bag1, Bckdhb, Bkgd, Bpnt1, Bsg, Btbd2, Btg2, Bzw1, C18h18orf32, C1qbp, Cacybp, Canx, Casp4, Ccdc28a, Cdc50a, Cdkn2c, Cfap20,
Chmp5, Cib1, Cisd1, Clcc1, Clpx, Clta, Clu, Cmbl, Cnot10, Comt, Cops4, Cox19, Cox5a, Cox7a2l, Cpeb4, Cuta, Cxcl1, Dctpp1, Ddx50, Dgat2, Dnajc3, Eci3, Eef1b2, Eif2s1, Eif2s2,
Eif3h, Emc2, Emc3, Ero1a, Etf1, Fam162a, Fbp1, Fetub, Fgb, Fh, Gadd45a, Galnt2, Gdf15, Glod5, Gnai3, Grpel1, Gstt3, Gtf2h5, H1f0, Habp4, Hacl1, Hadhb, Hbs1l, Hdip1, Herpud1,
Hmga2, Hspa13, Hspa5, Hspe1, Htra1, Ifrd1, Il1rap, Isca1, Junb, Kansl1l, Kansl2, Kdelr2, Lamp2, Lamtor3, Laptm4b, Ldha, Lig1, Lman1, Lmcd1, LOC100912041, LOC120102456, Manba, Manf, Mat2b, Mcee,
Mdh2, Med25, Micos10, Mknk1, Mphosph8, Mrpl16, Mrpl28, Mrpl32, Mrpl41, Mrpl43, Mrpl9, Mrps35, Msrb1, Mtarc2, Mtor, Mvk, Nap1l4, Naxd, Ndrg1, Ndufa5, Ndufaf7, Ndufb10, Nedd4l, Nfyb, Nid2,
Nomo1, Nptn, Nsun2, Ntmt1, Nudt7, Ola1, Orm1, Oser1, P4ha1, P4ha2, P4hb, Papolb, Pdcd6ip, Pdia4, Pdk4, Pdrg1, Pecr, Pgrmc2, Pitpnb, Plat, Plekhb2, Plrg1, Pmpca, Pmvk, Pnpla2,
Pop5, Popdc2, Ppa1, Ppm1b, Ppp1r3c, Prepl, Prps1, Psma5, Psmb4, Psmd4, Ptpn11, Pts, Pttg1ip, Pxmp4, Rab11a, Rabepk, Rack1, Rbis, Rheb, Rhog, Rhot1, Rita1, Rmc1, Rmdn3, Rnasek,
Rnf181, Rnf5, Rnps1, Rpl10a, Rpl12, Rpl29, Rpl32, Rpl35a, Rps10, Rps17, Rps20, Rps3a, Rps5, Rps7-ps20, Rpsa, Rraga, Rsad2, Sar1b, Sc5d, Scoc, Sdcbp, Sdhd, Sec11a, Sec11c, Sec22b,
Serpina3c, Skic8, Slc25a30, Slc31a1, Smad5, Smap2, Smim14, Smpd1, Srp72, Srsf11, Srxn1, Ssna1, Ssr3, Stk10, Sub1, Suclg1, Sypl1, Tacr1, Tgoln2, Tmed2, Tmed4, Tmed9, Tmem14c, Tmem184b, Tmem218,
Tmem230, Tmem41a, Tmem97, Tnf, Tomm20, Trnt1, Ttc1, Txndc12, Txnip, Ube2b, Ube2f, Ube2g2, Ube2j1, Ube3c, Ufsp2, Uqcrh, Urod, Uso1, Vdac2, Vegfa, Vkorc1, Xpo1, Yars1, Yipf1, Zdhhc16,
Zfand6, Zfp330, Zfp36, Zfp36l1, Zfp598, Zfyve21

Down-regulated or lower (319):
Gabarap, Apcs, Pawr, Apoc1, G0s2, Txn1, Ugdh, Tmem50a, Cd276, Rexo2, Dis3l, Eef2, Txndc15, Pigr, Skap2, Abcb11, Csde1, Tceal8, Ndufb8, Samm50, Wfdc2, Cidea, Cfl1, Sod1, Rbm3,
Hcfc1r1, Npepl1, Dsp, Swi5, Ythdf3, Ppp4r1, Snw1, Dnttip2, Nipsnap3a, Cxcl16, Cbfb, Ptgr1, Palm2akap2, Camk1, Slc39a4, Pacc1, Tjp2, Kdelr1, Enc1, Slc40a1, Puf60, Cfi, Cpb2, Pon2, Yrdc,
Psmb3, Fkbp1a, Srd5a3, Tagln, Psmb10, Tmem254, Psme2, Rnh1, Cdc42, Pdlim5, Lamtor4, Fbl, Lage3, Osgin1, Dnpep, Nek6, Dpp4, Hrg, Akt1, Ldhal1, Psmb9, Cdipt, Akr7a3, Mif, Rps19,
Slc22a18, Phlda3, Psma4, Hnrnpa1, Tes, Ebpl, Gadd45gip1, Tnfrsf12a, Cxxc5, Ndufaf8, Tubb5, Ca3, Churc1, Echdc2, Slc22a1, Cyp2c22, Ran, Atosb, Ctbp1, Apoe, Ctdsp1, Dio3, Gstp1, Pgls, Selenop,
Bcap31, Rpl6, Scamp4, Pdlim1, Hmox1, Vtn, Eif5, Serpinb9, Apoa5, Cdv3l1, Rpl10, Ywhah, Vps9d1, Psme1, LOC120101643, Flna, Plbd2, Comtd1, Tmem223, Nqo1, Kmt5a, Stmn1, Tmem205, Ak3, Sox4,
Larp7, Ppp2r1b, Cp, Sh3bgr, RGD1563521, Ddx6, Pah, Pcbp1, Wdr13, Rbbp7, Tagln2, Gpnmb, Myadm, Nme2, Rhoc, LOC100910973, Vps25, Fcgrt, Tuba1b, Cnppd1, Hnrnpk, Rarres2, C9, Tbce, Uxt,
Prph, Hspb8, Dstn, Havcr1, Tsen34, Pum3, Gc, Klf6, Arl6ip5, Hsd3b7, Mpp1, Cdh1, Asgr1, Sult1a1, Psmc1, Tubb4b, Lgals3, Hprt1, Trim28, Shfl, Gclm, Cd14, Hnrnpm, LOC685548, Pgam1,
Serpina10, Ccdc86, Ccng1, Wdr83os, Myh9, Acp2, Rps6, Ugt2b15, Rnls, Gypc, Psmc4, Pgk1, Ubl4a, Prr13, Nedd4, Prelid1, Eif4g2, Acadl, Irak1, Cr1l, Pgrmc1, Dnlz, Wsb2, Sertad1, Mrps7,
Slc16a3, Banf1, Dars1, Agrn, Fth1, Pnrc1, Usp5, Vdac3, Snrpb, Sf3b2, Lurap1l, Tm4sf4, Tgif1, S100a16, Ugp2, Rbp1, Akr1a1, Emc10, Tpm4, Trex1, Plpp5, Adtrp, Ccz1, Tln1, Anxa5,
Cops9, Egln1, Cdh17, Itih3, Cstb, Psmb7, Wdr1, Calm2, Pdia3, Acta1, Cnp, Cavin3, Shmt2, Gstm1, Nfe2l2, Irf7, Mgst1, Nubp1, Plpp2, Alg5, St3gal6, Zfp219, Ilk, Stap2, Tgm2,
Serpina3n, Prdx1, Tmem43, Sorbs2, UGT1A6, Tmed10, Mbd3, Arl2bp, Snx3, Sptbn1, Lcn2, Ube2l6, Tram1, Sdhb, Hspbp1, Cacul1, Gnb1, Mpnd, Jtb, Rab11b, Pole4, Rnaset2, Sfpq, Kcna2, Kat2b,
Hp, Fads3, Ube2z, Cyp2c6, Alcam, Ammecr1l, Tmem147, Rps11, Furin, Slc3a2, Selenow, Hmgn1, F5, Lamp1, Actl6a, Ppp2ca, Atp5mc3, Urah, Cd63, Lsr, Cideb, Gbe1, Mal2, Adi1, Mrpl17,
Slc4a4, Ninj1, Selenbp1, Plin3, Trak2, Tmem176a, Ube2r2, Gsta2, Proc, Eif4a1, RGD1561181, Psmc2, Rnase4, Immt, C2, Ubxn6, Dusp3, Psmc5, Ephx1
